Set: Breast Cancer DOID-1612 human GSE34925 sample 478
Species: Homo sapiens
Database: Enrichr library Disease Perturbations from GEO
Study: GSE34925
Set type: genes differentially expressed in disease samples or models against controls
Resource: http://www.ncbi.nlm.nih.gov/geo/

Up-regulated or higher (218):
ABCC3, ACTBL2, ADAMTS15, ADGRG1, ANKRD30A, ANKRD30B, ANKRD52, ANO5, AOAH, APOBEC3G, AQP3, ARHGAP15, ARHGEF6, ARL9, ART3, B3GALT5, BCL2L11, C10orf90, C1QTNF6, CALHM3, CALHM5, CCDC14, CCDC190, CD33, CD38,
CDCA7, CDH1, CDH5, CDK15, CDKN2C, CEACAM1, CEMIP2, CLN6, CLU, COL15A1, COL6A1, COL6A3, CPA3, CRISPLD2, CXCL10, CXCL11, CYP1B1, CYP4X1, CYTIP, DIO2, DLEU2, DMAC1, DMBT1, DTX3L, EFS,
ELF3, ENPP2, ERMP1, F13A1, FANCD2, FBP1, FHDC1, FLJ32742, FLJ44477, FMO3, FPR1, FYB1, GGT5, GJA5, GLDN, GNG2, GYPC, HACD2, HAPLN1, HCAR1, HCCS, HSD17B2, HTRA1, ID1, IL7R,
IMPACT, INHBB, ITGB4, ITIH4, KCNMB1, KDM4D, KIF24, KLRC3, KLRC4, KLRC4-KLRK1, KRT80, LAIR1, LAMA5, LGALS9C, LINC00518, LINC02870, LOC441956, LPAL2, LPAR2, LRRC34, LRRCC1, LYPD3, LYPD6, MAGEC2, MGAM,
MGP, MISP, MMP13, MPP4, MPZL2, MYLK, NAA11, NEIL1, NHS, NHSL2, NQO1, NT5M, NTF3, NUP210, OGN, OLFML3, OR6B2, OVOS2P, PARP9, PBX1, PCDHB15, PDE7B, PDK4, PDZK1, PECAM1,
PIR, PLCH1, PLPP4, PNPLA4, PODNL1, POGLUT1, POGLUT3, PON3, PPP2R1B, PRICKLE1, PRMT6, PRSS40A, PTGES, PTGS1, PTPRR, QNG1, RAB37, RBM47, RIPK4, ROMO1, RTL3, RYR2, S100A4, SACK1A, SCG2,
SEC22A, SECTM1, SELENBP1, SEMA4C, SERPINB3, SERPINF1, SETMAR, SH2D1B, SIRPB1, SIRPG, SKP2, SLC24A1, SLC44A1, SLC49A4, SLC7A5, SLC7A8, SLCO2A1, SLCO4A1, SLPI, SNORA46, SOCS2, SPARC, SPP1, SSX1, SSX2,
SSX4, SSX6P, SSX7, SSX8P, STRA6, STS, STYK1, SULF2, TAGLN, TATDN2, TBC1D13, TBL1X, TCN1, TCTA, THSD7B, TIMP4, TLR4, TM4SF18, TMEM40, TMT1A, TMTC1, TMX4, TNFSF18, TNFSF4, TNS2,
TNS4, TPTE2P6, TRIM61, UCA1, VCAM1, VHL, VIPR1, ZDHHC12, ZFP36L2, ZNF254, ZNF506, ZNF667-AS1, ZNF717, ZNF737, ZNF738, ZNF85, ZNF91, ZSCAN5B

Down-regulated or lower (382):
TMEM154, SIMC1, SLFN5, ST3GAL6, NOCT, C6orf52, INSIG1, GALNT5, MCOLN2, CLIC2, SNORD38B, IFT20, STARD4, PAX9, LUM, VEGFC, FRAS1, LAMP3, REEP2, KIF3A, ARMH4, SEC23B, PDLIM5, DIAPH2, ANKFN1,
CSNK1G3, ITGA2, CCDC68, TMEM171, BLID, JMY, TMED9, FDFT1, RNF144B, SNORD14C, MAPT, BACH1, NAV3, RAP1B, SPRY4, WWC1, GAD1, SLC19A3, CPEB4, SERPINE1, SRFBP1, PRELID2, MSMO1, TC2N, IFTAP,
MIR19B1, ZNF474, MMP3, RAP1GAP2, FXYD6, RASGRP3, GPC4, LOX, SAA4, MIR516B1, MIR29A, CST1, ANK2, KRTAP4-9, STEAP1B, SNORD14E, SAA2, AMPH, PLD5, TNFAIP3, RTN1, LDB2, SC5D, GPR87, CYSTM1,
NR3C2, LOC728323, NRK, ATF3, PAIP2, PLCB4, GPRC5B, RNU5B-1, ZNF542P, SPINK1, NMUR2, HTR1F, TTC28, ARHGAP19, SLC7A11, STEAP1, SLCO4C1, CXCL8, FOXP2, MAML3, LCN2, RETREG1, SORBS1, SNX24, AADAC,
ITGB8, RNF152, GSKIP, KISS1, CRLF2, SQLE, RELN, PDE5A, DPYSL3, DCUN1D4, RASSF4, PTX3, KRTAP2-3, CXCL16, PPP1R3C, LIPG, RGCC, CNN1, TCP11L2, YPEL2, RAB42, SPATA6, TRMT10A, NEGR1, CACNB4,
RIMS1, NFKBIA, MYPN, LDAF1, FUT9, TNFSF15, EHF, CALCRL, HES7, EML1, PDE3B, SYCP2, RNU5A-1, GAS5, TNIP3, BIRC3, ARL3, LONRF3, PHAX, TRIB3, USP38, KRT34, FLJ16171, VTRNA1-3, PRDM1,
CYP2J2, CXCL1, IGFL3, RPL23P8, NOP16, ASNS, C3, DNAJC18, LY96, IL1A, TPMT, APBB1, HDAC9, ATP6V0A1, ARHGAP10, CCL20, NSUN4, RGS9, ACSL1, SCG5, MUSK, EDN1, CYP24A1, TMEM63C, USP18,
PELI2, KLHDC1, SERPINA3, SYDE2, DUSP10, FAM222A-AS1, IRAK3, CFB, EGR1, KLHL28, CDR1, HAND1, PGM5, IKZF3, PDGFRL, INHBA, ZC3H12A, CDKL3, FOS, ENTREP1, IL24, GPR50, CPM, CYP51A1, ARHGAP28,
DNAL1, MIR519B, ITGB3, KDM7A, CREBRF, CXCL2, BCHE, SGTB, MRPL1, CAVIN2, CFAP251, SAMD12, UBL3, DRAM1, MMP8, PDZK1IP1, NEDD9, HHIP, BNIP1, PDLIM4, CYFIP2, ZNF804A, LARP4, MIR186, SNORD56B,
NCF2, PRR16, SCD, UBTD2, TTC1, ARRDC4, SHROOM3, DEPDC7, DNAH11, GAFA1, CSNK1A1, ZNF204P, PRKAA2, PLAT, MARCHF3, SLC2A1, MIR503, MOSPD1, SAR1B, ZG16B, ARFGAP3, POU2F2, MIR100, PHACTR1, SIL1,
VAV1, GHR, ELMOD1, ARRB2, ALDH1A2, ANK3, UFSP2, PTCHD1, SNAP91, MIR492, ABRAXAS1, KCNN3, SERPINB2, SLCO1B7, ARSJ, RPSAP52, PPP4R1L, CDS1, TMEM217, EHMT2, HMGCS1, CLDN1, GAGE2E, SNORD95, FGF1,
RFPL4A, RBMY2EP, LIPN, ARHGAP24, KLF8, SEMA3E, ATP6V0D2, PLXDC2, ST8SIA4, PARM1, MRPL22, PARP8, SP140, CYRIA, WIPI1, SAMD5, NUPR1, CNKSR2, TMEM156, RBPJ, MIRLET7A2, GPR176, ODAPH, GSTCD, MEF2C,
KIF16B, OR51B2, YIPF5, EVI5, GRAMD2B, ALDOC, SLCO5A1, SNORD63, CAMK2D, LRRC2, HBE1, TNIP1, CCDC112, PRKG1, SYT1, KDR, LRATD2, GADD45A, MAP2, SNORD13P1, SAA3P, RNF180, CLK4, HOXB9, CHAC1,
EMB, SEC61G, RIGI, CSF2, SNORD42A, ARHGAP44, ATF7IP2, EDNRA, DDIT3, SNORD4B, MPP7, SHOC1, TMEM41B, FNTA, INS-IGF2, DUSP1, SEL1L3, MAP3K7CL, ADAP2, MIR16-2, SAA1, MLF1, DHCR7, MED10, NDNF,
UIMC1, ZC4H2, OPHN1, GPR65, CTH, DNAJB9, RPPH1, ERO1B, ARHGEF28, ADAMTS1, IDI1, LARS1, FHL1, FICD, VLDLR, SLC16A7, KBTBD8, CNNM1, HID1, PTGER2, CES1, SNORD116-6, SAT1, NKX2-1, SNORA23,
TBC1D8B, GJA1, EPB41L3, AFAP1-AS1, VNN1, SLC4A7, IL1B
